Gene set: BRD-A18411371_2-[(chloroacetyl)(3-chlorophenyl)amino]-N-cyclohexyl-2-(4-methoxyphenyl)acetamide_HEPG2_6.0_h_10.0_um
Species: Homo sapiens
Database: Harmonizome dataset LINCS L1000 CMAP Signatures of Differentially Expressed Genes for Small Molecules
Set type: small molecule perturbation
Association: gene-small molecule associations by differential expression of gene following small molecule perturbation
Measurement: gene expression by L1000 assay

Increased expression (99):
- IL1R1 (interleukin 1 receptor type 1)
- CADM1 (cell adhesion molecule 1)
- PDZD2 (PDZ domain containing 2)
- CLEC2B (C-type lectin domain family 2 member B)
- ABHD4 (abhydrolase domain containing 4, N-acyl phospholipase B)
- FSD1 (fibronectin type III and SPRY domain containing 1)
- ATF3 (activating transcription factor 3)
- H2BC8 (H2B clustered histone 8)
- EVI2A (ecotropic viral integration site 2A)
- BTG2 (BTG anti-proliferation factor 2)
- MAFB (MAF bZIP transcription factor B)
- RGS1 (regulator of G protein signaling 1)
- RSAD2 (radical S-adenosyl methionine domain containing 2)
- DEPP1 (DEPP autophagy regulator 1)
- KCNK3 (potassium two pore domain channel subfamily K member 3)
- GAS6 (growth arrest specific 6)
- DNAJB4 (DnaJ heat shock protein family (Hsp40) member B4)
- GADD45A (growth arrest and DNA damage inducible alpha)
- EPAS1 (endothelial PAS domain protein 1)
- HCAR3 (hydroxycarboxylic acid receptor 3)
- PMAIP1 (phorbol-12-myristate-13-acetate-induced protein 1)
- H1-2 (H1.2 linker histone, cluster member)
- IGL (immunoglobulin lambda locus)
- NEAT1 (nuclear paraspeckle assembly transcript 1)
- HLA-DQB1 (major histocompatibility complex, class II, DQ beta 1)
- C1QA (complement C1q A chain)
- ADM (adrenomedullin)
- DKK3 (dickkopf Wnt signaling pathway inhibitor 3)
- STC1 (stanniocalcin 1)
- HLA-DQA1 (major histocompatibility complex, class II, DQ alpha 1)
- HSPA1A (heat shock protein family A (Hsp70) member 1A)
- ARL4C (ARF like GTPase 4C)
- CLEC5A (C-type lectin domain containing 5A)
- MMP10 (matrix metallopeptidase 10)
- NOL3 (nucleolar protein 3)
- NUPR1 (nuclear protein 1, transcriptional regulator)
- CD163 (CD163 molecule)
- C1QB (complement C1q B chain)
- NRCAM (neuronal cell adhesion molecule)
- SQSTM1 (sequestosome 1)
- RGCC (regulator of cell cycle)
- NDRG1 (N-myc downstream regulated 1)
- RAPGEF5 (Rap guanine nucleotide exchange factor 5)
- DENND1B (DENN domain containing 1B)
- HBP1 (HMG-box transcription factor 1)
- TOX (thymocyte selection associated high mobility group box)
- ZFP36 (ZFP36 zinc finger CCCH-type)
- CD44 (CD44 molecule (IN blood group))
- TRDV3 (T cell receptor delta variable 3)
- CHI3L1 (chitinase 3 like 1)
- MAF (MAF bZIP transcription factor)
- LRRC15 (leucine rich repeat containing 15)
- PTPRC (protein tyrosine phosphatase receptor type C)
- KLHL24 (kelch like family member 24)
- NPC1 (NPC intracellular cholesterol transporter 1)
- HSPH1 (heat shock protein family H (Hsp110) member 1)
- GULP1 (GULP PTB domain containing engulfment adaptor 1)
- FTH1 (ferritin heavy chain 1)
- SULF1 (sulfatase 1)
- JUN (Jun proto-oncogene, AP-1 transcription factor subunit)
- H2AC6 (H2A clustered histone 6)
- PPFIBP1 (PPFIB scaffold protein 1)
- DUSP1 (dual specificity phosphatase 1)
- DDIT3 (DNA damage inducible transcript 3)
- NEB (nebulin)
- CRABP1 (cellular retinoic acid binding protein 1)
- HTATIP2 (HIV-1 Tat interactive protein 2)
- P3H2 (prolyl 3-hydroxylase 2)
- COL10A1 (collagen type X alpha 1 chain)
- HSPA6 (heat shock protein family A (Hsp70) member 6)
- CYP4B1 (cytochrome P450 family 4 subfamily B member 1)
- MMP3 (matrix metallopeptidase 3)
- AQP1 (aquaporin 1 (Colton blood group))
- RAB21 (RAB21, member RAS oncogene family)
- VEGFA (vascular endothelial growth factor A)
- DDIT4 (DNA damage inducible transcript 4)
- 1060P11.3
- CAV1 (caveolin 1)
- BCL6 (BCL6 transcription repressor)
- STON1 (stonin 1)
- PLVAP (plasmalemma vesicle associated protein)
- PTX3 (pentraxin 3)
- TRIM36 (tripartite motif containing 36)
- RBP1 (retinol binding protein 1)
- SLC3A2 (solute carrier family 3 member 2)
- CPA3 (carboxypeptidase A3)
- MAFF (MAF bZIP transcription factor F)
- HMOX1 (heme oxygenase 1)
- COMP (cartilage oligomeric matrix protein)
- AEBP1 (AE binding protein 1)
- TPSAB1 (tryptase alpha/beta 1)
- VSIG4 (V-set and immunoglobulin domain containing 4)
- CLEC7A (C-type lectin domain containing 7A)
- HSPA13 (heat shock protein family A (Hsp70) member 13)
- CHGB (chromogranin B)
- UCHL1 (ubiquitin C-terminal hydrolase L1)
- RNASE1 (ribonuclease A family member 1, pancreatic)
- SLCO3A1 (solute carrier organic anion transporter family member 3A1)
- PKP1 (plakophilin 1)

Decreased expression (105):
- ACAA1 (acetyl-CoA acyltransferase 1)
- ACSL1 (acyl-CoA synthetase long chain family member 1)
- ACTN1 (actinin alpha 1)
- AGT (angiotensinogen)
- AHSG (alpha 2-HS glycoprotein)
- ALDH18A1 (aldehyde dehydrogenase 18 family member A1)
- ALDH1A1 (aldehyde dehydrogenase 1 family member A1)
- ALDH2 (aldehyde dehydrogenase 2 family member)
- AMD1 (adenosylmethionine decarboxylase 1)
- APOA2 (apolipoprotein A2)
- APOD (apolipoprotein D)
- APOH (apolipoprotein H)
- ARF4 (ARF GTPase 4)
- ARHGAP29 (Rho GTPase activating protein 29)
- ARL6IP5 (ARF like GTPase 6 interacting protein 5)
- ATXN1 (ataxin 1)
- BCLAF1 (BCL2 associated transcription factor 1)
- BMP4 (bone morphogenetic protein 4)
- CCNA2 (cyclin A2)
- CCND1 (cyclin D1)
- CDC25A (cell division cycle 25A)
- CEBPA (CCAAT enhancer binding protein alpha)
- CLU (clusterin)
- CMTM6 (CKLF like MARVEL transmembrane domain containing 6)
- COL9A3 (collagen type IX alpha 3 chain)
- CTSH (cathepsin H)
- CXCL1 (C-X-C motif chemokine ligand 1)
- DEFB1 (defensin beta 1)
- DHRS2 (dehydrogenase/reductase 2)
- DKK1 (dickkopf Wnt signaling pathway inhibitor 1)
- DMD (dystrophin)
- DUSP6 (dual specificity phosphatase 6)
- ECI2 (enoyl-CoA delta isomerase 2)
- ERBB2 (erb-b2 receptor tyrosine kinase 2)
- ERLIN1 (ER lipid raft associated 1)
- FUCA1 (alpha-L-fucosidase 1)
- GALE (UDP-galactose-4-epimerase)
- GASK1B (golgi associated kinase 1B)
- GDPD5 (glycerophosphodiester phosphodiesterase domain containing 5)
- GMDS (GDP-mannose 4,6-dehydratase)
- GSPT1 (G1 to S phase transition 1)
- GSTM3 (glutathione S-transferase mu 3)
- HMGCS2 (3-hydroxy-3-methylglutaryl-CoA synthase 2)
- IER3 (immediate early response 3)
- IGFBP1 (insulin like growth factor binding protein 1)
- INPP5A (inositol polyphosphate-5-phosphatase A)
- ITIH2 (inter-alpha-trypsin inhibitor heavy chain 2)
- JPT1 (Jupiter microtubule associated homolog 1)
- KIF20A (kinesin family member 20A)
- KRT10 (keratin 10)
- LASP1 (LIM and SH3 protein 1)
- LGALS1 (galectin 1)
- LYZ (lysozyme)
- MARCKSL1 (MARCKS like 1)
- MGAT2 (alpha-1,6-mannosyl-glycoprotein 2-beta-N-acetylglucosaminyltransferase)
- MGP (matrix Gla protein)
- MGST2 (microsomal glutathione S-transferase 2)
- MPC1 (mitochondrial pyruvate carrier 1)
- NNT (nicotinamide nucleotide transhydrogenase)
- NR2F2 (nuclear receptor subfamily 2 group F member 2)
- NRIP1 (nuclear receptor interacting protein 1)
- NUP210 (nucleoporin 210)
- ORM1 (orosomucoid 1)
- PCCA (propionyl-CoA carboxylase subunit alpha)
- PCP4 (Purkinje cell protein 4)
- PCTP (phosphatidylcholine transfer protein)
- PEBP1 (phosphatidylethanolamine binding protein 1)
- PGM1 (phosphoglucomutase 1)
- PHLDA1 (pleckstrin homology like domain family A member 1)
- PIP4K2B (phosphatidylinositol-5-phosphate 4-kinase type 2 beta)
- PLAT (plasminogen activator, tissue type)
- PNP (purine nucleoside phosphorylase)
- PPIF (peptidylprolyl isomerase F)
- PRKCZ (protein kinase C zeta)
- PROM1 (prominin 1)
- PTGDS (prostaglandin D2 synthase)
- RELN (reelin)
- RNASET2 (ribonuclease T2)
- RRS1 (regulator of ribosome synthesis 1)
- S100P (S100 calcium binding protein P)
- SERPINA3 (serpin family A member 3)
- SERPINA5 (serpin family A member 5)
- SHQ1 (SHQ1, H/ACA ribonucleoprotein assembly factor)
- SLC17A9 (solute carrier family 17 member 9)
- SNTB1 (syntrophin beta 1)
- SORBS1 (sorbin and SH3 domain containing 1)
- SOX9 (SRY-box transcription factor 9)
- SPARC (secreted protein acidic and cysteine rich)
- SRP54 (signal recognition particle 54)
- SRPX (sushi repeat containing protein X-linked)
- SRSF1 (serine and arginine rich splicing factor 1)
- SRSF9 (serine and arginine rich splicing factor 9)
- SUCLG2 (succinate-CoA ligase GDP-forming subunit beta)
- TCN1 (transcobalamin 1)
- TESC (tescalcin)
- TF (transferrin)
- TFF1 (trefoil factor 1)
- TFF3 (trefoil factor 3)
- TGFBR2 (transforming growth factor beta receptor 2)
- TIMP1 (TIMP metallopeptidase inhibitor 1)
- TLR4 (toll like receptor 4)
- TMEM47 (transmembrane protein 47)
- TOP2A (DNA topoisomerase II alpha)
- UBE2N (ubiquitin conjugating enzyme E2 N)
- WDR1 (WD repeat domain 1)
